Gene set: CPC006 A549 24H-evodiamine-10.0
Species: Homo sapiens
Database: Enrichr library LINCS L1000 Chem Pert
Set type: genes differentially expressed after treatment with a drug or compound
Resource: https://clue.io/

Up-regulated or higher (70):
APOE, HDAC6, ATRAID, HLF, FAM135A, CCL18, SYK, CYP51A1, HLTF, FOXC2, CNOT4, TAF1A, DDO, HSPG2, RAC2, SH3BP5, ATXN10, FDFT1, MPP3, CASP1, CRTAP, IKBKB, ZPBP, H2BC4, C2,
ZNF93, CYLD, EHD3, CBFA2T2, DCAF7, EI24, AGPAT1, KLF3-AS1, TAFAZZIN, NMT1, RAD50, CDC40, ACAA2, IKBKE, PRPF18, UBQLN2, CDHR1, CARMIL1, HSPB7, TFCP2, LAMP5, HOXA10, SKIC2, RAP1GAP, GYPB,
ZRSR2, AIMP2, CYP4A11, B3GNT1, HEBP1, FBXO7, P4HA2, IMPG1, NPAS2, COPZ1, ODR4, ZNHIT1, TNFRSF25, PHGDH, IGHM, CREM, PTK2B, DRG2, ASMT, ERAP1

Down-regulated or lower (53):
FZD2 ATP8B4 GNG5 ACTB ASAH1 ACSBG2 CLN3 ASS1 MYL9 LSR PGGHG EMX1 CNOT4 GRM1 ADAM20 GREM1 CDKL3 GLRX BLK COA1 HLA-B SHB AMD1 ABHD2 ASCL1
ITGA2 KRT10 RENBP WASF3 IL22RA1 ARHGAP35 POU3F2 CIB2 ATG3 LAGE3 DHX9 ATP5PD FMO2 CES3 DUSP3 KLK13 ZC3H7B CUL9 ZWINT BAHD1 PLEKHH3 ATP5PF ALDH3B1 NEU2 CHRNB1
GFAP CLPP SHTN1
